CPC006 EFO27 6H-quinacrine dihydrochloride dihydrate-10.0
Homo sapiens, Enrichr library LINCS L1000 Chem Pert

Set type: genes differentially expressed after treatment with a drug or compound
Resource: https://clue.io/

Up-regulated or higher (135):
- PRAMEF11 (PRAME family member 11)
- AOX1 (aldehyde oxidase 1)
- EFCAB11 (EF-hand calcium binding domain 11)
- ALPG (alkaline phosphatase, germ cell)
- PRKAR1A (protein kinase cAMP-dependent type I regulatory subunit alpha)
- EPAS1 (endothelial PAS domain protein 1)
- GNG5 (G protein subunit gamma 5)
- TALDO1 (transaldolase 1)
- AAK1 (AP2 associated kinase 1)
- ESR1 (estrogen receptor 1)
- ADCYAP1 (adenylate cyclase activating polypeptide 1)
- LOX (lysyl oxidase)
- ELAC2 (elaC ribonuclease Z 2)
- IL12A (interleukin 12A)
- NCOA3 (nuclear receptor coactivator 3)
- BET1 (Bet1 golgi vesicular membrane trafficking protein)
- CASP6 (caspase 6)
- H4C4 (H4 clustered histone 4)
- CAPN9 (calpain 9)
- CLN5 (CLN5 lysosomal BMP synthase)
- NRSN2 (neurensin 2)
- KCNJ16 (potassium inwardly rectifying channel subfamily J member 16)
- TRPM3 (transient receptor potential cation channel subfamily M member 3)
- FUBP1 (far upstream element binding protein 1)
- VCAM1 (vascular cell adhesion molecule 1)
- ARHGAP33 (Rho GTPase activating protein 33)
- EGFR (epidermal growth factor receptor)
- CLTB (clathrin light chain B)
- CCNA2 (cyclin A2)
- NPTN (neuroplastin)
- TWF2 (twinfilin actin binding protein 2)
- STX1A (syntaxin 1A)
- SRCAP (Snf2 related CREBBP activator protein)
- CBFA2T2 (CBFA2/RUNX1 partner transcriptional co-repressor 2)
- PTGES (prostaglandin E synthase)
- HNF4A (hepatocyte nuclear factor 4 alpha)
- IL22RA1 (interleukin 22 receptor subunit alpha 1)
- DPM2 (dolichyl-phosphate mannosyltransferase subunit 2, regulatory)
- APOC4 (apolipoprotein C4)
- ARHGAP22 (Rho GTPase activating protein 22)
- GPRASP3 (G protein-coupled receptor associated sorting protein family member 3)
- ZWILCH (zwilch kinetochore protein)
- CDC45 (cell division cycle 45)
- PRPF18 (pre-mRNA processing factor 18)
- PPID (peptidylprolyl isomerase D)
- APPBP2 (amyloid beta precursor protein binding protein 2)
- PIN1P1 (peptidylprolyl cis/trans isomerase, NIMA-interacting 1 pseudogene 1)
- AICDA (activation induced cytidine deaminase)
- MAPKBP1 (mitogen-activated protein kinase binding protein 1)
- ELK1 (ETS transcription factor ELK1)
- IFT81 (intraflagellar transport 81)
- GRM5 (glutamate metabotropic receptor 5)
- ARHGAP32 (Rho GTPase activating protein 32)
- NRCAM (neuronal cell adhesion molecule)
- BCAP29 (B cell receptor associated protein 29)
- CCDC144A (coiled-coil domain containing 144A)
- DNTTIP2 (deoxynucleotidyltransferase terminal interacting protein 2)
- CILP (cartilage intermediate layer protein)
- CPA2 (carboxypeptidase A2)
- NABP2 (nucleic acid binding protein 2)
- ATG3 (autophagy related 3)
- TANC2 (tetratricopeptide repeat, ankyrin repeat and coiled-coil containing 2)
- DHRS2 (dehydrogenase/reductase 2)
- COX7C (cytochrome c oxidase subunit 7C)
- ARHGAP19 (Rho GTPase activating protein 19)
- PHC1 (polyhomeotic homolog 1)
- HUS1 (HUS1 checkpoint clamp component)
- ZSCAN5A (zinc finger and SCAN domain containing 5A)
- APOE (apolipoprotein E)
- NRF1 (nuclear respiratory factor 1)
- GALR2 (galanin receptor 2)
- ZFAND5 (zinc finger AN1-type containing 5)
- CLCNKB (chloride voltage-gated channel Kb)
- AK2 (adenylate kinase 2)
- CCHCR1 (coiled-coil alpha-helical rod protein 1)
- IL27RA (interleukin 27 receptor subunit alpha)
- MYC (MYC proto-oncogene, bHLH transcription factor)
- CD24 (CD24 molecule)
- GFAP (glial fibrillary acidic protein)
- ASGR2 (asialoglycoprotein receptor 2)
- AURKA (aurora kinase A)
- ADAMTS7 (ADAM metallopeptidase with thrombospondin type 1 motif 7)
- MDN1 (midasin AAA ATPase 1)
- KCTD14 (potassium channel tetramerization domain containing 14)
- ATP6V0A1 (ATPase H+ transporting V0 subunit a1)
- CHN1 (chimerin 1)
- CA4 (carbonic anhydrase 4)
- WFDC8 (WAP four-disulfide core domain 8)
- ZBTB24 (zinc finger and BTB domain containing 24)
- UTP25 (UTP25 small subunit processome component)
- HDAC6 (histone deacetylase 6)
- CLEC7A (C-type lectin domain containing 7A)
- FOSL1 (FOS like 1, AP-1 transcription factor subunit)
- CHGA (chromogranin A)
- HBB (hemoglobin subunit beta)
- TRAPPC3 (trafficking protein particle complex subunit 3)
- CAPN10 (calpain 10)
- ZSCAN18 (zinc finger and SCAN domain containing 18)
- TBC1D1 (TBC1 domain family member 1)
- ASH1L (ASH1 like histone lysine methyltransferase)
- CPOX (coproporphyrinogen oxidase)
- NFX1 (nuclear transcription factor, X-box binding 1)
- NR3C2 (nuclear receptor subfamily 3 group C member 2)
- CCR1 (C-C motif chemokine receptor 1)
- TCF12 (transcription factor 12)
- DHX38 (DEAH-box helicase 38)
- CYFIP1 (cytoplasmic FMR1 interacting protein 1)
- ITGA2B (integrin subunit alpha 2b)
- DSN1 (DSN1 component of MIS12 kinetochore complex)
- ARL4C (ARF like GTPase 4C)
- ZSCAN2 (zinc finger and SCAN domain containing 2)
- IL13RA1 (interleukin 13 receptor subunit alpha 1)
- PLS1 (plastin 1)
- CFH (complement factor H)
- CYP2A7 (cytochrome P450 family 2 subfamily A member 7)
- CD40 (CD40 molecule)
- EIF5A (eukaryotic translation initiation factor 5A)
- MAB21L1 (mab-21 like 1)
- IFNA14 (interferon alpha 14)
- CRB1 (crumbs cell polarity complex component 1)
- CGREF1 (cell growth regulator with EF-hand domain 1)
- GAR1 (GAR1 ribonucleoprotein)
- CACNB2 (calcium voltage-gated channel auxiliary subunit beta 2)
- IMPG1 (interphotoreceptor matrix proteoglycan 1)
- ACADL (acyl-CoA dehydrogenase long chain)
- LILRB3 (leukocyte immunoglobulin like receptor B3)
- ECH1 (enoyl-CoA hydratase 1)
- DENND6B (DENN domain containing 6B)
- KCNJ5 (potassium inwardly rectifying channel subfamily J member 5)
- DNAH3 (dynein axonemal heavy chain 3)
- PTBP2 (polypyrimidine tract binding protein 2)
- PRKCI (protein kinase C iota)
- BTD (biotinidase)
- MAT2A (methionine adenosyltransferase 2A)
- MSX1 (msh homeobox 1)

Down-regulated or lower (97):
GPR65 CORO1A AP1M2 CCR9 HPRT1 CREB3L1 ELF5 ZSCAN16 ACAA1 ZNF10 PLEKHH3 DUSP3 ZRSR2 JUN NNT JADE2 ADCY2 PMAIP1 ASF1A PPCDC BRD7 LHX1 ADH5 HAVCR1 ZNF93
CYP2W1 PLSCR3 GFER CFLAR ZPBP KLHL21 VAV3 MIR9-1HG BYSL ASGR1 DDX19A ABCA6 ARHGEF15 ALMS1 CUL9 DYNC2LI1 CEACAM5 CREBBP HINT1 PPAT POP4 NRAS CDKL5 CERS4 DYNLT3
HAND2 RABGAP1L BCR ZNF84 FAAP100 PPP1R14B ESS2 WASHC3 CHIC2 BLMH ACAA2 KIF14 CCHCR1 EGFR SH3BP5 SRPK1 DTL CAPZB NENF FOXG1 FAM162A ZNF586 CHRNA5 BTC ATG9A
CYLD ANAPC5 GNPDA1 ZNRF4 ANK1 APBB2 ZP2 C2CD2 AHNAK STAT5B ZZEF1 FBXO11 FLJ42627 SRPRB SNHG20 DTNA ZYX FKBP4 ZSCAN12 DRAM1 ZNHIT1 ZNF839
